# Engagement Underlie Med12 Leiomyomas GSE128242 1

Organism: Homo sapiens
Source: Enrichr library RNAseq Automatic GEO Signatures Human
Set type: genes differentially expressed between conditions of a GEO RNA-seq study

Up-regulated or higher (250):
ACOT7, ADGRG6, ADORA2B, AFAP1L1, AGPAT5, AK4, ANLN, ANO1, AOX1, APLN, AQP1, ARHGAP11A, ARHGAP29, ARHGDIB, ARHGEF16, ARHGEF28, ARSJ, ATAD2, AURKA, AURKB, BCL2, BLM, BNIP3, BRI3BP, BRIP1,
BZW2, CABP1, CAP2, CCDC81, CCNA2, CCNF, CD274, CDC20, CDC42EP3, CDC45, CDC6, CDCA4, CDCA5, CDCA7, CDCA8, CDK2, CDT1, CDV3, CENPL, CENPN, CENPO, CENPU, CENPV, CEP78, CKS1B,
CNTN1, COX20, CPA3, CPA4, CPPED1, CRIP1, CSE1L, CSRP1, CTSC, CYTIP, DCLRE1B, DDIAS, DDX41, DIAPH3, DTL, DYSF, E2F1, EDN1, EGLN1, ENC1, ENO1, ENO2, EPGN, EPHA2, ERLIN1,
ESPL1, ETS1, EVA1A, EZR, F2RL2, F3, FABP5, FABP5P7, FAM111B, FAM216A, FAM219A, FANCA, FANCB, FBXO5, FEN1, FGF1, FHL1, FKBP4, FLNB, FOXP4, GALNT3, GDF6, GFRA1, GINS3, GJA3,
GLTP, GPR146, GPX3, H2AX, H2BC4, H4C8, HAPLN1, HASPIN, HAT1, HAUS6, HJURP, HSPD1, IGFBP2, IRX3, IVNS1ABP, JPT1, JPT2, KCNS1, KIAA1549L, KIAA1671, KIF23, KIFC1, KPNA2, KRT18, LANCL3,
LDHA, LDHAP3, LDHAP4, LDHAP7, LNPK, MAD2L1, MAMLD1, MAP2, MAP2K1, MASTL, MCAM, MCM10, MCM2, MCM3, MCM5, MCM6, MCM7, MICALL1, MTFP1, MYBL2, MYEF2, MYO7B, NCAPD3, NCAPG, NEDD4L,
NGF, NPPB, OLR1, ORC6, PAICS, PCDH10, PCOLCE2, PDE2A, PDK1, PDXP, PEAR1, PFAS, PFKFB3, PGAM1, PGK1, PGP, PHF19, PKMYT1, PKP1, PKP4, PLK1, PNMA2, POLA2, POLR3G, PPME1,
PRELID2, PRKAA2, PRKAG2, PSMC3IP, PSMD2, PTGER4, PTPRC, PTPRO, RAD51, RBL1, RBM20, REEP4, RFC2, RFC3, RFC4, RFC5, RFWD3, RGS4, RIMS1, RNF144B, RNPS1, RP11-424C20.2, RPIA, RRAS2, RRM2,
RTN1, S100A16, SHCBP1, SKA1, SKA3, SLC29A1, SLC2A1, SLC39A8, SMS, SNAPC1, SNRPA1, SOX17, SPATS2, SPC25, STAC, STIL, STK39, STK40, STXBP6, SYNPO, SYT1, TCAF2, TICRR, TLR4, TNFSF15,
TOMM34, TOPBP1, TPI1, TPM3, TRIP13, TSEN15, TSPAN8, TUBA1C, TUBB6, TUFT1, UAP1, UBE2C, UBE2S, UBE2SP1, UCHL5, UGCG, UHRF1, ULBP1, ULBP2, USP1, VRK1, YWHAH, ZNF367, ZWILCH, ZWINT

Down-regulated or lower (250):
A4GALT, ABCA1, ABCA6, ABCA8, ACKR4, ACP5, ADAM33, ADAMTS5, ADCY9, ADGRA3, ADRA2C, AHRR, ALDH2, ANGPTL2, ARHGEF3, ARMC9, ASMTL, ATM, ATP8B4, ATP9A, AUH, B3GALT4, B3GNT9, B4GAT1, BAALC,
BAZ2B, BBS1, BCAS3, BCKDHA, BCORL1, BDKRB2, BMERB1, BMF, BTBD8, C14orf132, C1QTNF1, CACNA1A, CADPS, CADPS2, CALHM2, CARD16, CASP1, CAT, CBLN3, CBX7, CCL7, CD109, CD68, CEBPB, CES2,
CHD3, CHRD, CLIP2, CLIP3, CLU, COL15A1, COL22A1, COL6A1, COL6A2, COLEC12, CRAT, CRBN, CREBRF, CRISPLD2, CSGALNACT1, CST2, CST4, CTBS, CTSA, CTSF, CTSK, CTSO, CUL7, CXCL1, CYB561A3,
DHFR2, DHRS3, DIO2, DTWD1, DYNC2H1, EFS, ELFN2, ENPP2, ETV1, F10, FCGRT, FEZ1, FGF7, FKBP7, FRAT1, FRMPD4, GAA, GABARAP, GCC2, GP1BB, GPX4, GTF2IP1, HBP1, HGF, HIP1,
HLA-A, HLA-H, IFI30, IFT140, IFT43, IFT80, IFT81, IGFBP6, IL33, IQCE, IRAK3, ISCU, KCND2, KCNK2, KIF26B, KIFC2, KIZ, KLF9, LAMA5, LAMC3, LARGE1, LHFPL6, LRP11, LRRK1, LTBP3,
LTBP4, LXN, MAGED4B, MAGEH1, MAN2B1, MASP1, MCEE, MIMS2, MMAA, MMP2, MOB3C, MTSS1, MXD4, MYBPH, MYLIP, NAMPT, NBL1, NFIL3, NID1, NID2, NINJ1, NR1D2, NR4A2, NTNG2, NUMA1,
NYNRIN, OBSL1, OLFML2A, OXR1, P3H3, PAMR1, PATJ, PBX1, PBXIP1, PCDHGA6, PCDHGB7, PCMTD1, PDE7B, PDK2, PER3, PGGHG, PGPEP1, PHLDA1, PIBF1, PLAG1, PLTP, POU6F1, PRDM1, PRR13P5, PRRT2,
PRXL2A, PSD3, PTGER3, PTPRS, RAB13, RAB27B, RALGPS2, RGS2, RIN3, RIPOR3, RP11-404P21.8, RTEL1-TNFRSF6B, SALL1, SAP30L, SECTM1, SERPINF1, SIK2, SIX4, SKAP2, SLC12A7, SLC16A4, SLC16A7, SLC1A2, SLC22A17, SLC2A10,
SLC44A1, SLC9A3, SMARCA2, SMPDL3A, SNED1, SNTB1, SNX18, SOBP, SOCS2, SOCS5, SOD3, SOX5, SP3, SPATA18, SQOR, SRPX2, SSH3, STAT2, SUSD2, TAPBPL, TCF4, TFAP2C, THBS3, TMEM132A, TMEM132B,
TMEM158, TMEM198B, TNFRSF14, TNFRSF21, TOB1, TOGARAM1, TP53INP1, TPST1, TRO, TRPV4, TSPYL2, TTLL3, TTYH3, TYMP, UFL1, VPS13B, VPS13C, VPS9D1, VWA1, WASHC2C, YPEL3, ZFP14, ZMAT3, ZNF281, ZNF503

Study: GSE128242
